# MGS189 Murine prim myoblast muscle injury 48h v uninjured GSE38870

Organism: Mus musculus
Source: Enrichr library SysMyo Muscle Gene Sets
Set type: genes differentially expressed in disease samples or models against controls
Resource: http://sys-myo.rhcloud.com/

Up-regulated or higher (161):
Jdp2, H4c9, Mat1a, Ell2, Edem1, Rnh1, Nme1, Pdpn, Cox6b1, Tmem147, Syngr2, Tnfaip2, Fcgr1, Mvp, Dpm2, Fth1, Yif1a, Ndufb11, Hspa9, Slc38a10, Gm2788, Pgam5, Dazap1, Mrpl28, Aprt,
Hexb, Uqcc2, Slc5a4b, Vapa, Gpr27, Uts2, Tpi1, Psmd8, Rrbp1, Itgav, Phb2, Twf1, Arpc2, Gde1, Snrpa1, Mrs2, Park7, Nfkbiz, Abracl, Adam8, Plin2, Cd44, Ccl12, Psmc6, Tbcb,
Dnajb11, Fkbp2, Grpel1, Rbm44, Commd4, Lmna, Cxcl3, Clec4e, Tubb6, Msr1, S100a10, Pomp, Ddx39a, Anxa2, 4930471M09Rik, Hspa5, Nlrp3, Npl, Blvra, Rap1b, Psmc2, Sec13, Tmem101, Ost4, Cox4i1,
AU040320, Clec4d, Tuba4a, Pin1, Sem1, Ctsd, Lyar, Litaf, Nmt1, Clta, Prdx5, Edf1, Vmn2r-ps54, Ppbp, Prss39, Sin3b, Lrp1, Sec61a1, Washc5, Pkm, Capn11, Impdh2-ps, Pdia6, Slc37a2, Rack1,
Il1b, Atp6v0d1, Chil3, Btaf1, Npm3-ps1, C8a, Cd300lf, Togaram2, Cops9, Ctsl, Mrpl52, Nsun2, Wdr1, Arpc4, Rhog, Hebp1, Srgn, Rpa2, Vdac1, Smarcc1, Mrpl43, Basp1, Bola2, Imp4, Slc15a3,
Rps4l, Cd68, Tenm1, Cxcl1, Tnf, Acp5, 4930505O20Rik, Arhgdib, Ostf1, Card19, Hint1, Lxn, Gpi1, Tnfrsf1b, Arg1, Ndufb8, Adora2b, Il1a, Wiz, P4hb, Spp1, Cyba, Zdhhc12, Ufc1, Sdc4,
G6pdx, Snd1, Slc6a15, Iglon5, Cd300a, Rpn1, Timm13, Zdhhc14, Capn2, Il10, Nedd8

Study: GSE38870
